Organism: Homo sapiens
Source: Enrichr library RummaGEO DrugPerturbations 2025
Set type: genes differentially expressed after treatment with a drug or compound
Resource: https://rummageo.com/

Up-regulated or higher (144):
- ACD (ACD shelterin complex subunit and telomerase recruitment factor)
- ACTA2 (actin alpha 2, smooth muscle)
- ACTL7A (actin like 7A)
- AFF3 (ALF transcription elongation factor 3)
- AMDHD2 (amidohydrolase domain containing 2)
- ANO2 (anoctamin 2)
- ANXA4 (annexin A4)
- APOBEC3C (apolipoprotein B mRNA editing enzyme catalytic subunit 3C)
- ARMCX3 (armadillo repeat containing X-linked 3)
- ATP6V0A1 (ATPase H+ transporting V0 subunit a1)
- BTG2 (BTG anti-proliferation factor 2)
- C1orf226 (chromosome 1 open reading frame 226)
- CACNA1C (calcium voltage-gated channel subunit alpha1 C)
- CACNG1 (calcium voltage-gated channel auxiliary subunit gamma 1)
- CAPN3 (calpain 3)
- CAV2 (caveolin 2)
- CC2D1B (coiled-coil and C2 domain containing 1B)
- CCN3 (cellular communication network factor 3)
- CCRL2 (C-C motif chemokine receptor like 2)
- CD70 (CD70 molecule)
- CDKN2B (cyclin dependent kinase inhibitor 2B)
- CDPF1 (cysteine rich DPF motif domain containing 1)
- CEMIP2 (cell migration inducing hyaluronidase 2)
- CES5A (carboxylesterase 5A)
- CHRM1 (cholinergic receptor muscarinic 1)
- CLCN7 (Cl-/H+ antiporter 7)
- CLIC2 (CLIC family member 2)
- CMBL (carboxymethylenebutenolidase homolog)
- COLEC11 (collectin subfamily member 11)
- CSF1 (colony stimulating factor 1)
- CTXN3 (cortexin 3)
- CTXND1 (cortexin domain containing 1)
- CXCL2 (C-X-C motif chemokine ligand 2)
- CYFIP2 (cytoplasmic FMR1 interacting protein 2)
- CYP3A5 (cytochrome P450 family 3 subfamily A member 5)
- CYTH4 (cytohesin 4)
- DGKA (diacylglycerol kinase alpha)
- DNAI1 (dynein axonemal intermediate chain 1)
- EEA1 (early endosome antigen 1)
- EPHA8 (EPH receptor A8)
- EPHB6 (EPH receptor B6)
- EPS8L2 (EPS8 signaling adaptor L2)
- F11R (F11 receptor)
- FAM180A (family with sequence similarity 180 member A)
- FAM50A (family with sequence similarity 50 member A)
- FAT1 (FAT atypical cadherin 1)
- FBXO22 (F-box protein 22)
- FCER1A (Fc epsilon receptor Ia)
- FOLR3 (folate receptor gamma)
- FOXB1 (forkhead box B1)
- FOXJ1 (forkhead box J1)
- GALE (UDP-galactose-4-epimerase)
- GBA1 (glucosylceramidase beta 1)
- GCNT2 (glucosaminyl (N-acetyl) transferase 2 (I blood group))
- GCSAM (germinal center associated signaling and motility)
- GNAI1 (G protein subunit alpha i1)
- GOLGB1 (golgin B1)
- GPHN (gephyrin)
- HHAT (hedgehog acyltransferase)
- HLA-E (major histocompatibility complex, class I, E)
- HLA-F (major histocompatibility complex, class I, F)
- HMGCL (3-hydroxy-3-methylglutaryl-CoA lyase)
- HPS1 (HPS1 biogenesis of lysosomal organelles complex 3 subunit 1)
- HS1BP3 (HCLS1 binding protein 3)
- HS6ST3 (heparan sulfate 6-O-sulfotransferase 3)
- IL20 (interleukin 20)
- IL33 (interleukin 33)
- ISCU (iron-sulfur cluster assembly enzyme)
- ITLN2 (intelectin 2)
- JAG1 (jagged canonical Notch ligand 1)
- KCNU1 (potassium calcium-activated channel subfamily U member 1)
- KPLCE (KPRP N-terminal and LCE C-terminal like protein)
- KRT84 (keratin 84)
- KRTAP19-1 (keratin associated protein 19-1)
- KRTAP4-3 (keratin associated protein 4-3)
- LAMB3 (laminin subunit beta 3)
- LRRC38 (leucine rich repeat containing 38)
- LRRC9 (leucine rich repeat containing 9)
- LTA (lymphotoxin alpha)
- LURAP1L (leucine rich adaptor protein 1 like)
- MAB21L3 (mab-21 like 3)
- MDM2 (MDM2 proto-oncogene)
- MYRF (myelin regulatory factor)
- NAPSA (napsin A aspartic peptidase)
- NBPF6 (NBPF member 6)
- NFX1 (nuclear transcription factor, X-box binding 1)
- NMNAT3 (nicotinamide nucleotide adenylyltransferase 3)
- NRG1 (neuregulin 1)
- NTPCR (nucleoside-triphosphatase, cancer-related)
- OC90 (otoconin 90)
- OR1J2 (olfactory receptor family 1 subfamily J member 2)
- ORAI3 (ORAI calcium release-activated calcium modulator 3)
- PARD6G (par-6 family cell polarity regulator gamma)
- PDLIM1 (PDZ and LIM domain 1)
- PGPEP1 (pyroglutamyl-peptidase I)
- PIDD1 (p53-induced death domain protein 1)
- PNPO (pyridoxamine 5'-phosphate oxidase)
- PRAMEF1 (PRAME family member 1)
- PRODH (proline dehydrogenase 1)
- PSG11 (pregnancy specific beta-1-glycoprotein 11)
- PSG9 (pregnancy specific beta-1-glycoprotein 9)
- PTGER4 (prostaglandin E receptor 4)
- PXT1 (peroxisomal testis enriched protein 1)
- RAB44 (RAB44, member RAS oncogene family)
- RAB7A (RAB7A, member RAS oncogene family)
- RALGAPB (Ral GTPase activating protein non-catalytic subunit beta)
- RAP1B (RAP1B, member of RAS oncogene family)
- RAP2B (RAP2B, member of RAS oncogene family)
- RIIAD1 (regulatory subunit of type II PKA R-subunit domain containing 1)
- RIPOR2 (RHO family interacting cell polarization regulator 2)
- RPS27L (ribosomal protein S27 like)
- SDR42E1 (short chain dehydrogenase/reductase family 42E, member 1)
- SEC14L2 (SEC14 like lipid binding 2)
- SERPINA6 (serpin family A member 6)
- SESN1 (sestrin 1)
- SLC2A2 (solute carrier family 2 member 2)
- SLC38A1 (solute carrier family 38 member 1)
- SLC6A4 (solute carrier family 6 member 4)
- SMPX (small muscle protein X-linked)
- SOSTDC1 (sclerostin domain containing 1)
- SOX6 (SRY-box transcription factor 6)
- SPANXB1 (SPANX family member B1)
- SPATA18 (spermatogenesis associated 18)
- STARD4 (StAR related lipid transfer domain containing 4)
- SULF2 (sulfatase 2)
- SYNE1 (spectrin repeat containing nuclear envelope protein 1)
- SYT1 (synaptotagmin 1)
- TAX1BP3 (Tax1 binding protein 3)
- TG (thyroglobulin)
- TIGAR (TP53 induced glycolysis regulatory phosphatase)
- TM4SF19 (transmembrane 4 L six family member 19)
- TMEM80 (transmembrane protein 80)
- TNFSF9 (TNF superfamily member 9)
- TOM1 (target of myb1 membrane trafficking protein)
- TP53I3 (tumor protein p53 inducible protein 3)
- TRANK1 (tetratricopeptide repeat and ankyrin repeat containing 1)
- TRIM22 (tripartite motif containing 22)
- TWIST2 (twist family bHLH transcription factor 2)
- UNC5C (unc-5 netrin receptor C)
- UNC79 (unc-79 subunit of NALCN channel complex)
- WNT1 (Wnt family member 1)
- YBX3 (Y-box binding protein 3)
- ZFYVE1 (zinc finger FYVE-type containing 1)
- ZMAT3 (zinc finger matrin-type 3)

Down-regulated or lower (221):
TMEM97, WDR76, ESPL1, ZNF300, KIF22, RPSA, USP37, DNA2, HSPD1, SMC1A, PRTFDC1, NSMCE4A, NUCKS1, NPM1, SLC25A3, LDHB, LMNB2, NOP58, SLBP, RASSF2, PPIH, TUBB, CEP57L1, FANCG, RCC1,
KIFC1, GINS1, FBXO17, FIGNL1, LNPK, RPS15A, DEPDC1B, DNMT3B, BDH1, CTDSPL2, NUP43, ILF2, KLF12, XRCC5, NDC1, CDCA3, FN3KRP, UHRF2, SRR, PFAS, FOXM1, C4orf46, LRP5, PSMA7, ECT2,
RPL5, PCYT2, HNRNPUL1, MCM3, FAM163B, MRPL48, LMNB1, WNT3, TIMELESS, NEU3, RIPPLY3, PTMA, ADAM15, RBFA, SMYD2, MPG, LAMB1, HDAC2, DHFR, EEF1A1, VDAC1, TXNRD3, TOPBP1, ERCC6L, CASP8AP2,
CCDC138, TMEM237, HMGN5, ADD3, SLC2A4RG, DAZAP1, H2AZ2, NUP160, FAM111B, SUPT16H, ERLIN1, MPP3, CDCA7, NDUFAB1, MXD3, SHF, PRC1, VMA22, XRCC2, GDI2, ATP5F1B, LGR5, HAUS8, CEP128, HADH,
GEMIN4, NCKIPSD, DKC1, SEPTIN10, CDK5RAP2, HNRNPD, RRM1, CKAP5, MTREX, RPS7, BARD1, FBXO5, RPS3A, ERH, THAP7, KIF26A, ACD, EIF3L, RPL27A, HSPG2, PARP1, DNMT1, CCT5, ATP5F1A, DARS1,
SERTM1, RPL21, SRPK1, DCK, EXOSC9, POLR1A, HSP90AA1, TUBA1B, UXT, CACYBP, GGH, BIRC5, SYCP2, OPN3, CDKN2C, PRKDC, GLI2, EIF3M, RCOR2, SKA3, AAAS, PCLAF, NCAPD3, BUB1B, NAP1L4,
MNS1, GRIN2D, TACC3, NHERF2, MSH2, SH3D19, NOP56, CDC25B, NUP93, PRDX4, ZFP62, HLA-DPA1, NUP54, MCUB, TARS1, SMARCD2, SPC25, RANBP1, SWT1, RPL6, MSH6, PGP, SLC25A5, GPD2, SNRPD2,
SCD, SLC25A40, RASD2, APIP, NSD2, NOLC1, MSMO1, ASIC1, LSM14B, NUP50, VDAC3, MIS18BP1, NAA50, NASP, JPT2, RBBP4, HAUS1, PIMREG, PCYOX1L, DBH, RTN4RL1, FUS, NTHL1, NT5DC2, ZNF248,
RAN, GINS3, RECQL4, HACL2, TFAP4, CHEK1, XRCC6, CHCHD1, XKR5, INCENP, SSRP1, RAD21, KIF18B, PRIM1, NFIA, UBE2C, PPIA, SEH1L, STMN1, TMPO, SPAG5

Gene set: GSE146687 2 V 6 ERIBULIN HUMAN
Study: GSE146687
